# lasalocid

Organism: Homo sapiens
Source: DSigDB
Evidence: expression signature from Connectivity Map microarrays

Down in HL60 cells (22):
NAA40 HELLS CHAC1 NCF1C NCF1 CD69 APP ATF3 NFE2 TMEM106C SLC16A3 CCR2 HSPA6 FCGR2B NCKAP1L NCF1B TRIB2 FPR1 TAF15 GLIPR1 AP2B1 EGR1

Up in HL60 cells (31):
- CCL3 (C-C motif chemokine ligand 3)
- CCL3L1 (C-C motif chemokine ligand 3 like 1)
- CCL3L3 (C-C motif chemokine ligand 3 like 3)
- CCL4 (C-C motif chemokine ligand 4)
- CD83 (CD83 molecule)
- CHST2 (carbohydrate sulfotransferase 2)
- CMAHP (cytidine monophospho-N-acetylneuraminic acid hydroxylase, pseudogene)
- EGR2 (early growth response 2)
- EMP1 (epithelial membrane protein 1)
- ENPP2 (ectonucleotide pyrophosphatase/phosphodiesterase 2)
- FTH1 (ferritin heavy chain 1)
- H2AC18 (H2A clustered histone 18)
- H2AC19 (H2A clustered histone 19)
- IFIH1 (interferon induced with helicase C domain 1)
- KYNU (kynureninase)
- LGALS3 (galectin 3)
- LYSET (lysosomal enzyme trafficking factor)
- MTUS1 (microtubule associated scaffold protein 1)
- NFKBIA (NFKB inhibitor alpha)
- NR1D2 (nuclear receptor subfamily 1 group D member 2)
- PDGFA (platelet derived growth factor subunit A)
- PSTPIP2 (proline-serine-threonine phosphatase interacting protein 2)
- PTX3 (pentraxin 3)
- RELB (RELB proto-oncogene, NF-kB subunit)
- SAT1 (spermidine/spermine N1-acetyltransferase 1)
- SGK1 (serum/glucocorticoid regulated kinase 1)
- SLC17A5 (solute carrier family 17 member 5)
- SMAD3 (SMAD family member 3)
- SPP1 (secreted phosphoprotein 1)
- SQSTM1 (sequestosome 1)
- TNFAIP3 (TNF alpha induced protein 3)

Up in MCF7 cells (15):
SQLE, CCNG2, DUSP4, INSIG1, EGR1, FAM114A1, LPIN1, BHLHE40, GDF15, EGR3, AREG, MAFF, HMGCS1, SEC24D, PHLDA1

Down in PC3 cells (1):
- ID3 (inhibitor of DNA binding 3)

Up in PC3 cells (25):
- EIF2AK3 (eukaryotic translation initiation factor 2 alpha kinase 3)
- PPP1R15A (protein phosphatase 1 regulatory subunit 15A)
- ELF3 (E74 like ETS transcription factor 3)
- ATF3 (activating transcription factor 3)
- CDR2 (cerebellar degeneration related protein 2)
- GDF15 (growth differentiation factor 15)
- CXCL2 (C-X-C motif chemokine ligand 2)
- SEC24D (SEC24 homolog D, COPII component)
- KRT75 (keratin 75)
- SQSTM1 (sequestosome 1)
- JUND (JunD proto-oncogene, AP-1 transcription factor subunit)
- SQLE (squalene epoxidase)
- CHAC1 (ChaC glutathione specific gamma-glutamylcyclotransferase 1)
- PTPRO (protein tyrosine phosphatase receptor type O)
- TNFAIP3 (TNF alpha induced protein 3)
- CXCL8 (C-X-C motif chemokine ligand 8)
- HERPUD1 (homocysteine inducible ER protein with ubiquitin like domain 1)
- DDIT4 (DNA damage inducible transcript 4)
- DDIT3 (DNA damage inducible transcript 3)
- XBP1 (X-box binding protein 1)
- RGS4 (regulator of G protein signaling 4)
- ICAM1 (intercellular adhesion molecule 1)
- ZNF165 (zinc finger protein 165)
- DNAJB9 (DnaJ heat shock protein family (Hsp40) member B9)
- INSIG1 (insulin induced gene 1)
